Gene list: BRD-K92241597_CHR 2797_MDST8_6.0_h_80.0_um
Species: Homo sapiens
Database: Harmonizome dataset LINCS L1000 CMAP Signatures of Differentially Expressed Genes for Small Molecules
Set type: small molecule perturbation
Association: gene-small molecule associations by differential expression of gene following small molecule perturbation
Measurement: gene expression by L1000 assay

Increased expression (68):
GDF15, RGS10, BLVRB, MFAP5, SNCA, ZFP36L2, ASNS, TRD, BEX3, TSC22D3, HSPA13, CSNK1A1, HMOX1, IFITM1, TRIB3, IFI27, GULP1, MX1, CHAC1, TMSB15A, ACSL1, ATF4, MAFB, ABCG1, PPIC,
CELF2, RGCC, ARG2, C1orf116, CD55, MTHFD2, FOXO1, HERPUD1, IFI44, EMP1, MAFF, H1-0, SRPX2, HSPA2, TRDV3, MME, USP6NL, SPON2, ZNF586, 1060P11.3, CHST2, PELI1, IFIH1, ARHGEF2, DDIT4,
NIBAN1, NFIL3, DDIT3, IFI44L, IGHM, OAS2, KLHDC10, DEPP1, IGFBP6, ISG15, TXNIP, IGKV4-1, MSX1, CFH, S100A2, YBX3, CBS, PRKCH

Decreased expression (56):
- ACAA1 (acetyl-CoA acyltransferase 1)
- ADD3 (adducin 3)
- ALDH5A1 (aldehyde dehydrogenase 5 family member A1)
- ANXA2 (annexin A2)
- ATF5 (activating transcription factor 5)
- C7 (complement C7)
- CCL19 (C-C motif chemokine ligand 19)
- CDC25A (cell division cycle 25A)
- CHMP4A (charged multivesicular body protein 4A)
- CLIC4 (CLIC family member 4)
- COL1A1 (collagen type I alpha 1 chain)
- COL1A2 (collagen type I alpha 2 chain)
- COL3A1 (collagen type III alpha 1 chain)
- CXCL12 (C-X-C motif chemokine ligand 12)
- CXCL9 (C-X-C motif chemokine ligand 9)
- CXCR4 (C-X-C motif chemokine receptor 4)
- CYFIP2 (cytoplasmic FMR1 interacting protein 2)
- CYTL1 (cytokine like 1)
- DLX2 (distal-less homeobox 2)
- DNAJB1 (DnaJ heat shock protein family (Hsp40) member B1)
- DNAJC12 (DnaJ heat shock protein family (Hsp40) member C12)
- ECHS1 (enoyl-CoA hydratase, short chain 1)
- EPB41L4B (erythrocyte membrane protein band 4.1 like 4B)
- EZR (ezrin)
- FBP1 (fructose-bisphosphatase 1)
- FBXO21 (F-box protein 21)
- FHL1 (four and a half LIM domains 1)
- GALC (galactosylceramidase)
- GATM (glycine amidinotransferase)
- GLIPR1 (GLI pathogenesis related 1)
- HSD17B11 (hydroxysteroid 17-beta dehydrogenase 11)
- KCNJ16 (potassium inwardly rectifying channel subfamily J member 16)
- LUM (lumican)
- LYZ (lysozyme)
- MAP7 (microtubule associated protein 7)
- OLFM4 (olfactomedin 4)
- PARM1 (prostate androgen-regulated mucin-like protein 1)
- PDZK1 (PDZ domain containing 1)
- PLAT (plasminogen activator, tissue type)
- PNMA2 (PNMA family member 2)
- POSTN (periostin)
- PROM1 (prominin 1)
- PTGER4 (prostaglandin E receptor 4)
- RIDA (reactive intermediate imine deaminase A)
- S100A8 (S100 calcium binding protein A8)
- SLC4A4 (solute carrier family 4 member 4)
- SLC75A1 (solute carrier family 75 member 1)
- SMARCA2 (SWI/SNF related BAF chromatin remodeling complex subunit ATPase 2)
- SOX2 (SRY-box transcription factor 2)
- SOX4 (SRY-box transcription factor 4)
- SRGN (serglycin)
- SST (somatostatin)
- TCN1 (transcobalamin 1)
- TFF1 (trefoil factor 1)
- TUBA1A (tubulin alpha 1a)
- ZMYND8 (zinc finger MYND-type containing 8)
